Set: BRD-A41250306_-666_MCF7_6.0_h_10.0_um
Species: Homo sapiens
Database: Harmonizome dataset LINCS L1000 CMAP Signatures of Differentially Expressed Genes for Small Molecules
Set type: small molecule perturbation
Association: gene-small molecule associations by differential expression of gene following small molecule perturbation
Measurement: gene expression by L1000 assay

Increased expression (5):
- CD40 (CD40 molecule)
- DPYD (dihydropyrimidine dehydrogenase)
- IKZF1 (IKAROS family zinc finger 1)
- PLCB1 (phospholipase C beta 1)
- PSPH (phosphoserine phosphatase)

Decreased expression (7):
- ASCL1 (achaete-scute family bHLH transcription factor 1)
- GSN (gelsolin)
- HMGCS1 (3-hydroxy-3-methylglutaryl-CoA synthase 1)
- MAP3K5 (mitogen-activated protein kinase kinase kinase 5)
- MAP7 (microtubule associated protein 7)
- QPCT (glutaminyl-peptide cyclotransferase)
- SLC27A2 (solute carrier family 27 member 2)
